tranexamic acid
Homo sapiens, DSigDB

Evidence: expression signature from Connectivity Map microarrays

Up in HL60 cells (3):
- ZNF217 (zinc finger protein 217)
- PRELID3B (PRELI domain containing 3B)
- FLI1 (Fli-1 proto-oncogene, ETS transcription factor)
